Organism: Homo sapiens
Source: Enrichr library LINCS L1000 Chem Pert
Set type: genes differentially expressed after treatment with a drug or compound
Resource: https://clue.io/

Up-regulated or higher (68):
- ECI1 (enoyl-CoA delta isomerase 1)
- CEP104 (centrosomal protein 104)
- RASA1 (RAS p21 protein activator 1)
- TCF20 (transcription factor 20)
- PNOC (prepronociceptin)
- ARHGAP26 (Rho GTPase activating protein 26)
- IDH3G (isocitrate dehydrogenase (NAD(+)) 3 non-catalytic subunit gamma)
- MAP3K3 (mitogen-activated protein kinase kinase kinase 3)
- GYG2 (glycogenin 2)
- RASGRF1 (Ras protein specific guanine nucleotide releasing factor 1)
- LOX (lysyl oxidase)
- YME1L1 (YME1 like 1 ATPase)
- CDK6 (cyclin dependent kinase 6)
- ASB4 (ankyrin repeat and SOCS box containing 4)
- RNF19A (ring finger protein 19A, RBR E3 ubiquitin protein ligase)
- GRIK1 (glutamate ionotropic receptor kainate type subunit 1)
- ACTG1 (actin gamma 1)
- MAP4K5 (mitogen-activated protein kinase kinase kinase kinase 5)
- PPP6R1 (protein phosphatase 6 regulatory subunit 1)
- AP1S2 (adaptor related protein complex 1 subunit sigma 2)
- IER3IP1 (immediate early response 3 interacting protein 1)
- ZNF787 (zinc finger protein 787)
- ZNF629 (zinc finger protein 629)
- ZNF839 (zinc finger protein 839)
- ADGRB1 (adhesion G protein-coupled receptor B1)
- ETAA1 (ETAA1 activator of ATR kinase)
- EFHD1 (EF-hand domain family member D1)
- DLEC1 (DLEC1 cilia and flagella associated protein)
- ZNF79 (zinc finger protein 79)
- ADCY2 (adenylate cyclase 2)
- ZNHIT3 (zinc finger HIT-type containing 3)
- BAZ2A (bromodomain adjacent to zinc finger domain 2A)
- MKNK1 (MAPK interacting serine/threonine kinase 1)
- CD27 (CD27 molecule)
- ARL6IP1 (ARL6 interacting reticulophagy regulator 1)
- BAHD1 (bromo adjacent homology domain containing 1)
- IMPDH1 (inosine monophosphate dehydrogenase 1)
- CLDN7 (claudin 7)
- ZNHIT6 (zinc finger HIT-type containing 6)
- DR1 (down-regulator of transcription 1)
- OGFOD1 (2-oxoglutarate and iron dependent oxygenase domain containing 1)
- ZP2 (zona pellucida glycoprotein 2)
- NR0B1 (nuclear receptor subfamily 0 group B member 1)
- ARFRP1 (ARF related protein 1)
- NFIB (nuclear factor I B)
- PRKX (protein kinase cAMP-dependent X-linked catalytic subunit)
- ANK1 (ankyrin 1)
- ARHGAP15 (Rho GTPase activating protein 15)
- NR0B2 (nuclear receptor subfamily 0 group B member 2)
- HTR3A (5-hydroxytryptamine receptor 3A)
- C6orf47 (chromosome 6 open reading frame 47)
- RMC1 (regulator of MON1-CCZ1)
- NOX1 (NADPH oxidase 1)
- ATG13 (autophagy related 13)
- GRK5 (G protein-coupled receptor kinase 5)
- HDGFL3 (HDGF like 3)
- HES1 (hes family bHLH transcription factor 1)
- LIG3 (DNA ligase 3)
- IMPG1 (interphotoreceptor matrix proteoglycan 1)
- HAX1 (HCLS1 associated protein X-1)
- EPB41L1 (erythrocyte membrane protein band 4.1 like 1)
- ANK2 (ankyrin 2)
- KRT31 (keratin 31)
- PRPF18 (pre-mRNA processing factor 18)
- SUB1 (SUB1 regulator of transcription)
- GNL3L (G protein nucleolar 3 like)
- MLLT10 (MLLT10 histone lysine methyltransferase DOT1L cofactor)
- CPNE6 (copine 6)

Down-regulated or lower (55):
EPAS1, NPRL3, DNAI2, GINS3, KLHL21, FABP5, DPF2, WASHC3, MARS1, CTSD, ACAA1, CCL5, C3, ABCA5, SMNDC1, DHFR, RAC2, DDR1, NALF2, CYLD, HOXD10, FBXO11, EHMT1, CUL4B, DAXX,
CA4, SMC4, AKAP9, IQGAP1, BNC2, ST3GAL5, EHBP1, HSPH1, IGHM, AOX1, DKK3, CREBL2, CAV2, NNT, KEAP1, JADE2, ALX3, ACKR2, ABCA6, HDAC6, ATXN2L, EDA, ATP5F1D, TRAM2, ZW10,
FBXL6, NIPSNAP1, ENPP4, CDC25B, LRP10

Gene list: CPC005 HT29 6H-doxorubicin hydrochloride-10.0
